LJP006 HME1 3H-JW-7-24-1-10
Homo sapiens, Enrichr library LINCS L1000 Chem Pert

Set type: genes differentially expressed after treatment with a drug or compound
Resource: https://clue.io/

Up-regulated or higher (101):
ABHD4, ARHGEF2, ASS1, ATF3, ATF4, BHLHE40, BTG1, BTG2, CCL4, CCNB1IP1, CCNL1, CD69, CDC42BPA, CDKN1A, CDKN1B, CDKN1C, CEBPD, CEMIP, CLMN, CTH, CXCL2, CXCL3, CXCL8, CYB561, CYP1B1,
DDIT3, DUSP1, DUSP2, DUSP5, EFNA1, EGR1, EGR3, FASN, FBLN1, FOS, FOSB, GADD45B, GEM, GLUL, HES1, HMGCR, HMGCS2, HOXA5, ICAM1, IDH2, IER2, IER3, IL1B, IL6, JUN,
JUNB, JUND, KCNN4, KHDC4, KLF2, KLF4, KLF6, KLHL21, LDLR, LGR5, LOC100499177, MAFF, MAP3K8, MYH11, NFIL3, NFKBIA, NR4A1, NR4A2, NRCAM, NUPR1, OLFM1, PEX11A, PMAIP1, PPP1R15A, PTGS2,
RBM39, RGS1, RGS2, SAT1, SCD, SERHL2, SIK1, SNAP25, SNHG32, STMN2, STX1A, SYBU, TICAM1, TIPARP, TNFAIP2, TNFAIP3, TRIB3, TSC22D1, TSC22D3, VEGFA, VWA8, WIPI1, XBP1, ZC3H12A, ZFP36,
ZFP36L1

Down-regulated or lower (68):
- ADRB2 (adrenoceptor beta 2)
- ALOX5AP (arachidonate 5-lipoxygenase activating protein)
- BMP7 (bone morphogenetic protein 7)
- CAV2 (caveolin 2)
- CCN2 (cellular communication network factor 2)
- CCND1 (cyclin D1)
- CD40 (CD40 molecule)
- CD9 (CD9 molecule)
- CDC25A (cell division cycle 25A)
- COCH (cochlin)
- COL4A1 (collagen type IV alpha 1 chain)
- COL4A2 (collagen type IV alpha 2 chain)
- COL6A1 (collagen type VI alpha 1 chain)
- COLEC12 (collectin subfamily member 12)
- CTSH (cathepsin H)
- CXADR (CXADR cell adhesion molecule)
- CYP4B1 (cytochrome P450 family 4 subfamily B member 1)
- DUSP14 (dual specificity phosphatase 14)
- ENDOD1 (endonuclease domain containing 1)
- FASTKD5 (FASTK mitochondrial RNA regulator 5)
- FCGBP (Fc gamma binding protein)
- FOLR1 (folate receptor alpha)
- FSTL1 (follistatin like 1)
- GJA1 (gap junction protein alpha 1)
- GPC4 (glypican 4)
- GSPT2 (G1 to S phase transition 2)
- HEY1 (hes related family bHLH transcription factor with YRPW motif 1)
- IFNGR1 (interferon gamma receptor 1)
- IGFBP7 (insulin like growth factor binding protein 7)
- ITGAM (integrin subunit alpha M)
- KCNJ15 (potassium inwardly rectifying channel subfamily J member 15)
- KRT18 (keratin 18)
- KRT5 (keratin 5)
- KRT6B (keratin 6B)
- LBH (LBH regulator of Wnt signaling pathway)
- LXN (latexin)
- LY6D (lymphocyte antigen 6 family member D)
- MAT2A (methionine adenosyltransferase 2A)
- MFSD1 (major facilitator superfamily domain containing 1)
- NID1 (nidogen 1)
- P3H2 (prolyl 3-hydroxylase 2)
- PDGFA (platelet derived growth factor subunit A)
- PLBD1 (phospholipase B domain containing 1)
- PLK2 (polo like kinase 2)
- PRDX2 (peroxiredoxin 2)
- RPS11 (ribosomal protein S11)
- RRS1 (regulator of ribosome synthesis 1)
- SACS (sacsin molecular chaperone)
- SERPINB3 (serpin family B member 3)
- SERPINB4 (serpin family B member 4)
- SESN1 (sestrin 1)
- SFRP1 (secreted frizzled related protein 1)
- SLC1A1 (solute carrier family 1 member 1)
- SLC6A14 (solute carrier family 6 member 14)
- SLC6A8 (solute carrier family 6 member 8)
- SORL1 (sortilin related receptor 1)
- SPARC (secreted protein acidic and cysteine rich)
- SPON2 (spondin 2)
- STUB1 (STIP1 homology and U-box containing protein 1)
- SYNCRIP (synaptotagmin binding cytoplasmic RNA interacting protein)
- TCN1 (transcobalamin 1)
- TGFBI (transforming growth factor beta induced)
- TGFBR2 (transforming growth factor beta receptor 2)
- TMEM158 (transmembrane protein 158)
- TMEM45A (transmembrane protein 45A)
- TUBB2A (tubulin beta 2A class IIa)
- VAMP8 (vesicle associated membrane protein 8)
- WFDC2 (WAP four-disulfide core domain 2)
